Set: BD-04-NG34_10uM
Species: Homo sapiens
Database: Harmonizome dataset NIBR DRUG-seq U2OS MoA Box Gene Expression Profiles
Description: Dose=10uM, Azd-7762, DNA Repair Inhibitor;Checkpoint Kinase 1 (Chk1) Inhibitors;Checkpoint Kinase 2 (Chk2) Inhibitors targeting CHEK1, CHEK2 (Novartis, 11152667)
Link: https://pubchem.ncbi.nlm.nih.gov/compound/11152667
Set type: drug perturbation
Association: gene-drug perturbation associations by differential expression of gene following drug perturbation
Measurement: gene expression by RNA-seq

Increased expression (888):
RPS2, RACK1, RPL19, TMSB10, RPL4, RPL37, VIM, RPS4X, EIF1, RPL31, RPL13A, RPS13, RPL7, EEF1D, RPS21, RPL29, TMBIM6, RPL12, RPL7A, RPL15, RPL38, RPL3, RPLP2, RPS3A, RSL24D1,
RPL23, RPL26, TPT1, UBA52, ATF4, RPL35, RPS8, PFDN5, EEF1A1, RPL9, EIF3K, PPIB, RPS24, RPS18, SYT4, RPS6, RPL32, COX6A1, MT1E, PSMB3, CD63, RPL27A, RPS20, SPINK4, RPS9,
PSMB4, COX4I1, RPL5, RPL22, SERF2, NME1-NME2, EIF3L, EEF1B2, NBEAL1, RPL36, PEBP1, RPL10A, PTTG1, BTN3A3, AVPI1, POTEF, RPL35A, MDH2, AHCY, RPS27A, FAU, CDC20, RPL8, RPS19, MRPL51,
YWHAB, S100A10, EIF3F, RPL18A, NR4A2, RPL28, LDHB, RPL27, NACA, HSP90AA1, RPSA, ACTG1, SERTAD1, GPX4, RPS16, LDHA, TUBA1B, RNASE1, UBB, HSP90AB1, FTH1, RPL23A, RPL14, SLC25A3, KPNA2,
NME2, TUBB2B, PSMB1, ATP5IF1, HLA-B, ANXA2, RPL6, TUBA1A, SLC25A5, MRPL13, TYMS, CXCL8, SRP72, RPS10, B2M, RPS29, UBALD2, RPL36AL, TKT, RPL11, NDUFA6, TUBA1C, SELENOW, TM4SF1, FST,
CUTA, RPS23, TUBB2A, ATP5MC2, NME1, UXT, RNF181, COX5A, DYNLL1, RPLP0, GAPDH, DDOST, PCNA, SNX5, CCNB1, GNAS, OCIAD2, UQCRQ, XAGE1A, RPL30, RPL36A-HNRNPH2, COX6B1, AIMP2, HMGA1, RPS5,
ERP29, DNAJC12, ELF3, PFN1, CD59, ATP5F1B, UFD1, CLIC1, BEX2, PQBP1, RPL41, CCT3, CCT5, NOP53, HLA-C, MFSD2B, PRDX5, SSR4, ELOB, PSMA7, PABPC1, ATP6V0B, RPS7, UQCRFS1, CCNI,
RPA3, S100A2, CSKMT, NQO1, PSME2, NR4A1, TPM2, RPS26, DBI, NUPR1, SNRPF, UBD, TARDBP, MT2A, PCBP2, PPA1, SNRPD2, MTHFD2, ARL6IP1, RPS25, NPM1, CSNK2B, NUDT21, TAGLN2, RPL39,
CBX4, TMEM256, MAD2L1BP, PSMA2, EEF1G, NDUFB11, CD44, FBL, HSPA8, TXNDC17, IMPDH2, MZT2A, PAGE2B, ATP5F1C, INSL4, LRRC75A, ATP5PD, NDUFB4, GSTO1, PRDX4, SOD1, DHX9, ZCRB1, FKBP3, UBE2S,
SSR2, EEF2, FOSB, RPS27L, HSBP1, UBL5, GPX1, RHOA, GSTP1, ATP5F1E, FTL, LRRC37B, SOD2, SLC25A6, AREG, LSM3, DCTN3, CCT4, NDUFS5, ATP5PB, COMMD3, CDK2AP1, PLP2, FN1, RANBP1,
NDUFV2, RTRAF, CACYBP, ATP5MF, KIF20A, SH3BGRL3, RPL17-C18orf32, GCNA, EIF3H, CD9, MRPS15, PLOD1, EIF3M, SSR3, NSA2, PSMB7, PAGE2, RBMX, ENO3, PLK1, TMED10, SNRPD3, COX7C, TMED3, PABPC4,
HIGD2A, GPN1, C11orf86, NDUFB8, ERGIC3, SLC25A39, SHMT2, HLA-A, PSMA5, PSME1, UQCRH, NAP1L1, SPARC, PPIA, MZT2B, TMEM59, POLR2G, HSPD1, UNC119, COX6C, NHSL2, SLIRP, EIF3D, NDUFB9, ALKBH7,
MPP4, NAT8, F2R, SSRP1, COX7A2L, BUB3, PCK2, CHMP1B, HMGB2, RAB13, NDUFA12, PSMD7, MTCH2, TOB1, RPS3, C11orf24, DSTN, SELENOH, VAT1, ZNF581, CIAO2A, NDUFB6, SLC39A13-AS1, ATP5PF, ATP5MC3,
ITM2B, RHOC, PA2G4, PHGDH, SRI, CISD1, HCFC2, MS4A15, UQCRB, MMP3, LY6E, C6orf58, LTAP1, AUP1, MMP10, MFAP5, ATRAID, DUT, MRPL40, UBE2V1, EMP2, MPC2, PSMD2, SLC38A1, PCNP,
ISG15, AURKAIP1, PPIH, CWC15, BAX, UROD, SAP18, EGFL7, RPLP1, COX7B, RPS15A, FLII, PSMD4, VMA21, MAFK, P4HB, MPLKIP, CDCA3, ARL4D, SDHB, KDELR1, TOMM20, TRMT112, RAN, PDCD5,
RHOB, UBASH3A, RGS2, LSM5, ATP5PO, MDH1, DRAP1, HINT1, GSTM3, RPS15, RPL34, ARF4, FBLN1, PHB2, GADD45A, EMC3, UBE2T, TIMP1, ID4, PRDX2, COXFA4, EIF4B, S100A6, CANX, AHCYL1,
UFC1, DIABLO, NPPC, OSTC, SNX22, CNPY2, NACA2, VDAC2, RAB11A, SERPINA1, MYL12B, SPCS1, XRCC5, RPN2, MCFD2, SEC61G, TOP2A, APLP2, S100A13, ERH, SYF2, TPX2, TMA7, TUBB4B, FDPS,
EMC10, NOSIP, YPEL3, HSPA9, EFNA1, TSPAN3, MIS18A, CALM1, GHITM, TTC32, YBX1, SUB1, LSAMP, PDZD11, TXNL1, NASP, TECR, CCT8, GLIPR1, ZNF90, GGT1, CENPN, TK1, NDUFS3, NDC80,
NFKBIA, CCT6A, PSMB6, RAB5IF, TUBA4A, POLR1D, COL6A1, RUMY3, PSMB2, SET, PHLDA2, SF3B2, RND1, SND1, EIF4A1, C19orf53, PRR11, ELOC, EXOSC1, RNF223, JOSD1, HNRNPH1, GTF2A2, TAF10, PCMT1,
TUBB, RPS11, BTG1, HOXD1, NFU1, PRKCSH, APH1A, RWDD1, IPO7, NDUFC2-KCTD14, TUBA3C, CCNA2, HEBP2, CYSTM1, SSBP1, PIMREG, OLA1, CTDNEP1, CNBP, GANAB, PDIA3, CD55, CAMLG, PSMA3, PNRC1,
MAZ, MT1X, CCL20, DCAF7, PTGES3, RCN1, NRG1, SRFBP1, CDKN1C, C1QBP, LGALS3, CLEC1B, SLC1A5, RBX1, MCTS1, ATP5ME, KISS1, ZNF207, LOC102724428, NDUFB1, EIF2B2, RPS12, CDO1, EI24, CHCHD1,
FOXM1, GDF15, MRPL21, LTB, VTI1B, COTL1, SLC25A21, PCLAF, BZW2, GAS1, CDKN3, TLE5, PSMA4, UQCR10, CBX3, HBA2, NAA80, EMP3, COPS6, HNRNPA1, WDR54, CIAO2B, RPL10L, HOXA5, FUNDC2,
RPL21, MRPS22, THOC7, TSC22D3, SUCLG1, ZNF547, NOL7, CXXC1, NDUFAB1, NEK1, MRPL11, MMADHC, HNRNPK, ZNF358, HMG20B, ARC, DPM1, SCAND1, PRCP, SRP14, BUD23, GTF2F1, COMMD3-BMI1, BCL2L2-PABPN1, EID1,
GM2A, TNFAIP3, PRKAR1A, IER5L, AQP3, SMOC1, LIMA1, IL32, PDCD2, KIF22, PMAIP1, GLRX5, CTSD, CCNH, NR4A3, ITGB1, NDUFS4, MED21, ESD, ATIC, NDUFS8, CCNG1, TMEM123, WIPI2, TENT5A,
MSN, CREB5, ERCC1, MRPS16, MXD3, WBP2, FAM162A, NFKBIE, MRPS18C, ATP1B3, GRHPR, CNIH1, MPST, SNAI1, S100A9, SPAG5, REEP4, MAD2L1, CCDC142, SMIM26, CREG1, TUBB6, EIF3E, TMEM14A, GABARAPL2,
CES3, CD164, PSMG1, BID, MFSD12, COX17, TMEM14C, STT3A, KIF21A, CMSS1, NUCKS1, CNIH4, FAM167A, TAF1D, YEATS4, RPS17, MYL9, PABPN1, FUBP1, COLGALT1, ATRX, ARHGAP4, TAX1BP3, TRIAP1, MMP9,
EIF4G2, GOLT1A, CHORDC1, DUSP12, FKBP10, ZFAND5, SORBS2, FBXO17, NDUFC1, CKS2, PSMC2, PDHA1, GLT8D2, CD99, LRATD2, MANF, PYURF, CBR3, URM1, PET100, C12orf57, ANGPTL4, ASNS, ZWINT, PROCR,
ERO1A, TALDO1, CFAP36, PSMA1, PON2, FBXO48, POTEJ, FGFR1OP2, PGM2L1, ETFA, TMEM258, ADCY2, PPP1R14B, RPS27, STAT5A, FAM13C, PTX3, MYL1, ALG3, CHMP5, C8orf82, KCNH8, TIPRL, SMAP1, RANGRF,
RCC1, DRAM1, CYB5R3, SUGT1, ATP6AP2, CCL26, SKP1, COPRS, EMC4, GGH, BCL3, IFT20, SHLD3, PAICS, GADD45GIP1, MRPL32, SARAF, B4GALT3, GPX3, PXDN, NXPH4, A2M, NEURL3, NOB1, PSMB8,
RTN4, AKR1A1, AK2, NNMT, TOMM7, IRF1, BRMS1L, HMGN5, ABHD14B, MFF, ATPAF1, FBXO32, SPTBN1, CALM3, PRAME, TCP1, HSPE1, GALNT14, SEC11A, MMGT1, PTBP1, DEK, ACOX2, SH3RF1, FAM76B,
ADSL, EIF3C, SEC14L2, SIRT1, APP, HDAC5, MRE11, UBE2D3, ALCAM, UBE2E1, PPP1CC, VEGFB, ATP5MG, REPS1, TATDN1, URGCP-MRPS24, CIP2A, COPE, SERF1B, POMP, MRPL37, VSTM1, RNASE4, SGK1, TUFM,
LAPTM4A, RFNG, NDUFB3, PSMD11, MAP1LC3B, RCAN2, ITM2C, SMIM20, DYNC2H1, IQGAP1, MYO19, NUDCD2, CHCHD7, FAHD1, SPIN2A, ETFB, ASPH, NECTIN3, TWSG1, CHMP2A, PTTG2, IFT57, PRMT1, LENG8, LEPROTL1,
RBBP8, HOXB9, STX5, DAND5, BAD, PRNP, RTL5, MBD4, RBM3, CTSV, RHNO1, ANKRD13C, SPOCD1, GUSB, COPS3, PABPC3, ENSA, KPNB1, CD300LB, PAGE5, PPP1R42, TRIR, SNTB2, HSP90B1, ATP5F1A,
NMRK1, PRMT5, HAPLN1, TRAPPC2L, DDX39B, HMGB1, LDLR, COQ4, FAM133B, NEK2, MYO5B, SNRNP27, HERPUD1, MRPS33, ANTXR1, HYPK, MEIG1, RUMY1, IFITM3, TNFSF9, YIPF4, CDCA7L, PGF, POLR2J2, CDC45,
VDAC1, CAPN1, NPRL2, WDR83OS, SCOC, TNPO1, BEX3, CCDC34, NUDT5, FRG1, SYPL1, GALK2, CDK2AP2, OAZ2, STT3B, MYL6B, FZD2, SLC2A4RG, INTS6, LAMB1, MED31, HNRNPUL1, DNAH3, ELP2, GLRX,
ZNF511-PRAP1, MRPL48, ZNF296, COPS8, RFK, EPS8, CAV1, CD320, CD46, RPL22L1, DXO, NPM3, ARMCX1

Decreased expression (1603):
MRPL14, PDXK, PMEPA1, BCAR1, DTYMK, CMTM3, MYEOV, TRIP6, MVP, MICALL1, CLPTM1L, REXO2, NDUFAF8, METRNL, PPM1F, NR2F6, MAP7D1, NF2, CENPM, AP1M2, CLDN4, SDF2L1, CDCA4, VPS28, GPC1,
HMOX2, TLN1, ARHGEF40, SERPINE1, CCDC12, NPLOC4, ID1, SDHAF2, HNRNPD, PLEKHG3, BRAT1, METRN, CCND1, CHMP6, KRT75, SACK1H, SLC66A2, FJX1, EPHA2, HSPBP1, RRP1B, PUS1, COMMD5, PFDN1, FLYWCH1,
CCDC167, RIPOR1, MED10, C1orf198, E4F1, P3H4, ASL, COL1A1, ARFRP1, SNRPA, IMPDH1, FAAP20, DHRS2, GALE, TMEM132A, TBCD, ANAPC11, CENPB, CBX2, CSNK1D, KRT10, FRMD8, LRRC14, DGCR8, INTS1,
ZSCAN29, TFDP1, SAFB, PACSIN3, TRAPPC1, PDLIM1, NXT1, PEF1, LSM7, CAMK1, PDZD2, YDJC, FASN, ANKS3, HSPB1, FANCA, NAP1L4, NAA60, CISD3, PRMT2IP, GSDMD, PPP1R13L, SLC12A7, TANK, PROSER2,
SNX8, MTLN, CYBC1, SMAD3, FES, MRPS11, RUNX1, IER3, SLC33A2, PPP1R9B, CRYAB, SLC39A13, GET4, CSK, SPSB1, SYNGR1, PCYT2, TRIM47, PAQR4, NSUN5, DPEP3, RRP36, LAGE3, RASSF7, UBL4A,
RARA, ARL4C, PABPC1L, TNFRSF1A, CUEDC1, ASXL1, SELENOO, OXLD1, EIF6, TMSB4X, PRPF31, TSEN54, GPRIN1, JMJD6, PLEC, PPP6R2, GRWD1, COL16A1, RRP7A, DUS2, TACC3, SHB, JPT1, TPST1, RAD9A,
UBE2J2, TBCB, CCM2, MAPKAPK2, UNC45A, COX8A, PPP4C, PHLDB1, DBNL, FOXS1, SAP130, DYNLL2, ASB6, DNAJC11, CARD10, MFAP2, NISCH, ZCCHC24, IWS1, EXOC3, SERPINH1, TRPC4AP, EHD4, MTFP1, VGLL4,
B4GALNT4, FHL2, POLR3H, TLK2, CCDC102A, DYSF, MIEN1, SCX, GLI2, CST3, ZNF598, FASTKD4, DDX56, PLEKHG2, MRTFA, ZNF133, GSN, PDLIM7, EDN2, TNIP2, IGSF8, IFRD2, SRSF7, SDC3, VPS72,
PTCD1, SAP30BP, ZNF3, ZBTB45, SSC4D, AHNAK2, ARMC7, NEDD8, DDX54, MTG1, WNT11, ANKRD52, SMG9, MAGED4B, PYM1, PDLIM4, HDLBP, AP5B1, KRT80, SDR39U1, JPH3, AFG3L2, NT5DC2, TNRC18, EIF4EBP1,
ZNF316, BMP4, TRIM27, FHOD1, PEX14, JTB, POMT1, MAPK7, TPM1, WDR46, CCT7, MAP4K4, CAVIN1, MAPK12, RHBDD3, RELT, TRAIP, CNOT9, RASA4B, DGKD, LONP1, EIF3B, CCN2, RECQL4, PACSIN2,
UBAP2L, LMBR1, INTS5, UQCR11, MRM2, RBFA, MOGS, FOSL2, L3MBTL2, LOXL4, HDAC7, SURF6, PELP1, PRRC2B, PPP1R26, ACOD1, SRSF5, SLC22A17, RNF216, KCTD15, SRMS, CTU1, LSM10, FOXP1, POLA2,
ZNFX1, MCM3, NUP62, ELFN1, DNAJC8, C19orf81, MED24, GAS6, HSD17B10, MYL6, TMEM222, RUSC2, LRRC20, EXOSC4, TBC1D2, RAB8A, GPRC5A, SPTB, USP5, TEDC1, PHLDA3, UQCC3, FAM50A, OPA3, LAMTOR4,
LAYN, PRR5L, MED16, SMCO4, TGFBI, HNRNPAB, TUFT1, DCBLD1, POLR3K, SYNPO, SPATA33, SIRT7, GNB1L, DNPH1, RNF121, MMP24, CAPNS1, ZFYVE26, LPCAT1, REPIN1, PPP1R16A, RBM10, NTHL1, LUZP1, TNS3,
TBC1D25, LOXL1, SPOUT1, ZDHHC18, ATOX1, EPHB3, MAGED1, PPIE, MAP1S, LPCAT4, WDR3, ARF5, GPSM1, CD2BP2, ARVCF, HAUS8, UPP1, MIER2, FDXR, NAT14, GNA12, ACSF3, TEDC2, UCK2, SLC35A4,
SLC29A2, CYREN, N4BP1, ISG20L2, MIMS1, RANGAP1, EXTL3, EHBP1L1, NCAPH2, THOP1, BLCAP, RBFOX2, RNPS1, LMNA, TRMT2A, RAPGEF1, MICOS10, OSBPL5, COMMD4, SERPINB6, HOMER3, SPACA6, SH3RF3, FOXO6, SMAD6,
GTPBP3, PJA1, SUPT16H, TNFRSF12A, ATG4B, GEMIN4, ABCF3, LRRC8A, TNS1, CHST3, CANT1, NLRX1, USP22, PRAG1, SIL1, POLRMT, NDUFB10, DTD1, MRPL30, RIMS3, THEM6, QTGAL, PSMC3IP, GUK1, NECTIN2,
KEAP1, ERBB2, IRF3, KHK, NT5C3B, ALDH1B1, POLE, NELFB, CYTH3, BCL7B, SCO2, DCTPP1, KLHL25, PXDC1, SPG7, DNAJC5, PKMYT1, PTK7, WNT5B, CHMP1A, MRPL36, ARRB1, MOV10, ENTPD4, CCDC137,
ST3GAL2, SNAPC4, TOR1AIP2, SNRPB, HAGHL, E2F4, ZNF239, EMILIN2, FZR1, CLU, NT5C, UROS, FLNA, TRMT61A, NTPCR, ADD1, TAFA5, TIMM10B, NIBAN2, ARL2, SIPA1, AP4M1, POP7, LRRC47, ZFYVE27,
NAT9, NES, MPRIP, CNPY4, VAC14, FAM168B, DENR, TRIM28, NBEAL2, TMEM177, ZNF593, WNT6, POLR2F, TCF25, TMEM214, FXN, WDR18, CPA4, CPSF4, ROGDI, LARP6, FTSJ3, IDH2, THOC6, PMPCA,
SKI, FIS1, KCNN4, IST1, GLS2, ZNF749, HR, RTL10, CDC6, CXCL14, AMIGO2, PLXNB2, ALDH16A1, NADK, C1orf122, RMND5B, AP2S1, WBP1L, KANK2, CD81, TTI1, SYDE1, SLC2A1, MEA1, DDA1,
CCDC85B, GNB1, SMURF2, OTUD3, GPAT4, RABIF, MICOS13, ASB1, BMPR2, RNPEP, JUND, EVL, OBSL1, ZKSCAN5, DGCR2, FSTL3, BIRC7, GGA3, SHISA5, PARK7, CCDC85C, PCSK1N, TTC7A, PCBD1, MCL1,
PIEZO1, CPNE2, TCEA2, CCND3, CCNJL, ESYT1, FADD, DNMBP, PRPF8, LIMS1, OPLAH, MICAL2, DHX30, TSPAN31, TMEM208, UBC, FOXK1, DAXX, TTLL12, CCDC9B, IRGQ, MZF1, PRRX2, MN1, LRPAP1,
ADORA1, BMS1, CCHCR1, CNDP2, COA7, PITPNM1, CAPN10, FOXD1, KRTAP2-3, TEF, PAXX, AP1S1, SPSB2, NDUFV3, WDR73, NSD1, TBL3, SLC39A3, UBTF, KRI1, MEAK7, ZDHHC12, FN3KRP, ADIPOR2, CSDC2,
CTDP1, MELK, BIN3, EXOSC7, DVL1, MIA3, CCDC174, CCDC24, MICAL3, TLE1, UBAP2, GAS2L1, EHMT1, LTBP4, DYNLRB1, PNPLA6, IGSF9, RSL1D1, BCAT2, VPS18, CC2D1A, LAMC3, BOK, ARHGAP31, TMEM9,
NAPRT, MTA3, PLEKHF1, PWWP3A, DDX41, KLC4, ITPKC, MKS1, TUBG1, MRPL12, FPGS, NTMT1, MCRS1, ERI3, SAFB2, TOM1, NAT10, MED25, DPF2, DTX2, CCS, COMMD7, CARD19, GATB, ZNF48,
TLCD3A, SH2B2, NFATC3, SLBP, MDFI, MRPL41, PHETA2, TIPE1, WRAP73, PNKP, PIH1D1, PHC2, B3GAT3, PRPF6, UQCC1, SLC67A1, ZBTB17, RHBDF2, POLD1, SS18, KLC1, ZBTB5, FKBP4, APEX2, PGRMC2,
PITPNB, MAB21L4, FAAP100, GTPBP2, SPATA2L, TNRC6B, RNF187, ABHD6, CCNL2, RAB40C, SHC1, INTS9, GCC1, SH3PXD2A, MRPS21, MCM7, CDC16, HRCT1, TTLL4, RNASE3, SMIM29, KCNH2, EEPD1, AKIP1, PRPF19,
LMCD1, GIT1, CHMP7, PPP1CA, PWWP2B, HDGFL2, RPS14, UNC13D, TPGS1, UBE2R2, JMJD4, GSTM4, ECI1, TSPAN5, FLOT1, NCOR2, DNAJB2, INTS4, DDAH2, RING1, AMPD2, FRMD5, POLR3D, SPECC1L, AXIN1,
CBY1, SCRIB, TRABD, INAFM1, PRKD2, DHX37, SNUPN, KPTN, ITGA7, NOLC1, CDK5R2, PTGES2, STAB1, C22orf39, ZNF514, MFAP1, RPS19BP1, FZD9, LETM1, ZNF875, SMURF1, LRP10, BOP1, PCSK7, LOC112694756,
TAF7, TUSC2, LMNB2, DNAJA1, PPP2R2A, DAPK3, GINS2, BRF1, MGRN1, ZMYND19, NDUFB7, RXRA, TSPAN17, AP5Z1, LAMA5, SAMD4A, MTFR2, SMIM12, UACA, RAB15, TADA3, CHAF1A, MRPS34, XPO6, GAMT,
SBNO2, ACTR5, ADAR, NAGLU, PPAN-P2RY11, XRCC3, KIAA0232, NEK6, BCL2L1, LUC7L, NAA40, RHOT2, CREB1, MAGED2, RMDN3, ATRIP, NACC2, THAP7, BDH1, C1orf159, BYSL, MEX3A, CPSF1, TGFBR2, SNAPC1,
PPID, SPIRE2, MYH9, BCKDK, KCTD14, TMEM109, IL17RA, GSK3B, DHRS13, STX10, TGFB1I1, GRB2, MTMR12, TRAF4, VARS2, ANKRD11, ARID3B, RNF34, SPPL2A, XPO1, KPNA6, METTL22, MED6, FAM20C, ZNF579,
SNW1, DUSP28, ADNP2, C8orf58, NSMCE1, ASPHD2, CSE1L, GINS1, FADS2, CYTH1, ZDHHC8, TP53I11, RBP1, AMDHD2, UBXN2A, DDX17, RUFY1, SLC2A8, SUPT5H, ATP6V1E1, NOL6, UBOX5, PLEKHG4, POLD3, TLNRD1,
JPT2, MINDY4, TSSC4, RTKN, LFNG, SDHAF1, LRIG3, KRT8, RNASE12, ARID1A, ADORA2B, TMEM51, C6orf89, EXOSC6, RECQL5, CHAC1, STRA6, CDK6, RNF145, TRIM16, LRRN1, BCAS4, PML, PACS2, PRPF4,
NRF1, LEMD2, MARVELD1, RPAP1, ORAI2, PES1, TRA2B, VKORC1L1, DLGAP4, CLUH, CCNE1, DCTD, MTMR14, PDCD11, MED22, DHCR7, NUP188, DDX11, GTF2IRD1, DHODH, GPT2, GID8, SLITRK5, CHCHD6, TIGD5,
CHTF18, TMEM184C, CASTOR1, PRPF40B, TOP3A, KIAA1671, SUN2, NFRKB, ZSCAN5A, FBXO31, ARID5A, ADNP, RABAC1, ZDHHC24, UBE2K, EPN2, ZNHIT2, ZNF345, SH3BP5, TTPAL, RTF2, EZHIP, ENO2, NOTCH2, PICK1,
RGS19, BAIAP2L1, PCED1A, ZSCAN2, ZNF529, ZBTB42, COL18A1, ZNF549, RUVBL1, PLEKHM1, ARSI, TMEM205, MRM1, TBC1D10A, UBA1, SNRPA1, RAB7B, FAM114A1, ALKBH6, NR2C2AP, MECR, SCAF1, TMEM238, SRSF4, ZNF609,
DHX38, MMACHC, STX6, PDF, TNNI3, PNMA6A, ALDH3B1, AAK1, NOP16, ARHGEF17, USP35, MAK16, DDX42, CENPO, PVR, TRPV4, ZC3H3, ITGA5, MSTO1, SNX11, TMEM250, PGAM4, KCTD21, RNF8, GATD1,
LDLRAP1, BABAM1, SLC38A10, ASMTL, RBM6, TFIP11, FIBCD1, ZNRD2, TTF1, ING5, SLC1A4, TRIOBP, NUDT19, PCYT1A, NOTCH3, COG4, GLYCTK, RGS3, CERCAM, SREBF1, USP7, DECR2, SIRAL2, SYTL1, TACO1,
AKIRIN1, RRP9, AMMECR1L, TNK2, APBB1, PRR5-ARHGAP8, ZNHIT1, NCKIPSD, CHST12, HACL2, FBXL18, SLC29A4, SENP1, HOOK2, SGTA, YEATS2, RPS6KA4, FERMT3, TRAPPC12, GTF2IRD2B, BRICD5, MAMDC4, AGTRAP, MANEAL, CHMP4B,
TRIB3, GOLGA3, OGFR, ITPA, POLDIP3, UCP2, NAA38, UNKL, LSG1, SLC27A4, CDA, NOL12, ADAM19, PIAS1, KLHDC4, PPP6R1, TECPR1, JRK, KIF7, SETX, SGCA, ITGAE, HYAL2, E2F6, RELL2,
ABHD16A, CELSR3, HSPB8, ARMC6, CALB2, DEPDC5, TSEN15, BTRC, PDRG1, MVD, PLAC9, CCDC134, LINC02762, DDX51, DRG2, RRP12, FAM174C, MAST3, DHX57, MAPKAP1, TRIP10, AKAP8, C19orf44, RHOBTB1, SUOX,
CDC34, BATF3, C4orf46, FIP1L1, ACOT4, DENND5A, TBC1D24, IER3IP1, LRFN4, IRS1, IKBKB, C16orf95, SERTAD4, RNF31, PLCXD1, LRRC57, FAM193B, TSTD1, TRMT10B, RAP2B, LLPH, CCNF, ELAVL1, SZRD1, DENND4B,
TELO2, POLR1A, PSKH1, PTOV1, IFT43, CUL9, HGH1, CUL4A, MRPS10, RAD23A, HAT1, PPFIA1, SLC7A6, FOSL1, MAP3K9, ZCCHC17, DCUN1D2, CACNB1, ATP9B, DTNBP1, IVNS1ABP, DDX19A, VPS54, PLEKHJ1, ZNF276,
BLM, ATAD3B, VPS16, TNNT2, EIF2AK2, ACIN1, SHC2, PDGFC, TTC1, PFKFB4, ATP13A2, POLD4, NT5C2, IMPA2, IKBKG, CRTC2, MICALL2, BCS1L, CLCN7, VPS33B, AJUBA, AP2A1, PHLPP1, SLC25A29, AXIN2,
UGDH, SNRPN, TMEM121, GJD3, SMARCA4, ZSCAN21, SLC52A2, OGDH, CC2D1B, SPRED2, MVB12A, ATXN7L2, ZNF766, LACTB, MCRIP1, TMEM115, ZFPL1, LRRC41, AP1B1, SMARCB1, WDR33, ACCS, ZFP64, MDK, MED15,
STOML1, FBXL19, PURB, XRCC1, POLR2L, NIPSNAP1, RAB4B, NCBP1, A1BG, PLXNB1, ARHGEF10L, SUGP2, AEBP2, ASPSCR1, RRM2, DERL2, JADE1, TOMM40, HMGCL, TAF4, TMEM37, CRYGS, IFFO2, ANXA6, CSPG4,
SLC2A10, GP6, MYBBP1A, DNTTIP1, MRTFB, PHAX, VEZF1, SLC35B2, TCHP, NGEF, COA3, NEDD9, TIMM17B, TBC1D14, FBLIM1, POLR2J, PARP2, COG8, ZNF528, ZSCAN32, C1orf53, PAOX, SLC25A28, PPARG, SCAMP3,
LZTS2, JUN, TCTA, RBM15, PHRF1, NPIPB5, ITPKA, FLAD1, TUT1, CINP, DISP2, TIAM2, LZTS1, ARHGEF10, DEF8, LBX2, ARHGEF7, SPEG, WNT3A, ALAS1, C6orf136, EIF4E2, SRSF1, SPTAN1, ABCB9,
ZNF827, DHRS12, RAD18, ALG12, DPH7, SCD, PRICKLE2, SEMA3B, SPATS2, C6orf47, CDK11A, PLAUR, SLC29A1, TIMM29, SSH1, HGS, PISD, TCF7L1, TIMM8B, MAPRE1, RSPH9, JADE2, FRS2, GMCL1, PPP1R18,
INTS11, SH3BP4, GPR39, LRRC3, FARP2, TIMM22, MORC2, HSH2D, PINX1, ZCCHC3, WDR62, GATAD1, PSMG4, NFS1, RNASEH1, ANXA8L1, AGAP4, MRAS, VPS11, DRC4, C8orf33, SLPI, DTL, TTC23, NONO,
TAF11, SHMT1, CCDC8, RNF24, GTSE1, APBB3, PIGW, NCLN, PHETA1, DGCR6L, CALR, GFOD2, RSPO4, ZNF260, SMPDL3B, HMX2, RFC2, PIGH, CNOT6, CYB561, BAG6, RALGAPA2, SNAP47, TKFC, TBKBP1,
EGFL8, HMCES, CORO7-PAM16, ZNF516, GALK1, PKN1, PDE7A, SF3B4, SEL1L3, TWF2, NDEL1, FBXO42, S100PBP, MNT, PPME1, P4HA2, PRKRIP1, STX16, ANAPC7, CCDC9, ZNF544, PYDC1, RIOX1, AURKC, ADGRB2,
KRT15, PCNT, KCNK5, GPR161, SEMA7A, MPHOSPH10, CSRNP1, STUB1, TRADD, ATP13A1, USB1, MAP4K2, PFKP, ERG28, CKAP4, SOX9, SRRD, PRMT2, SEC61A1, ANP32B, SDSL, APLP1, GPM6A, CRADD, AUNIP,
RAB11FIP1, R3HCC1L, ZNF451, STK39, BABAM2, ZDHHC11B, UBE2Z, LSMEM2, MED9, FAM156B, TMPRSS5, MLPH, HSD17B4, MAP2K7, PIP5KL1, MYO9B, DAG1, RAD51, ARF3, CSTF2T, NFATC2IP, RTL8B, ABHD11, METAP2, ULK4,
PRR14L, WWP2, RTL8C, TCP11L1, RBM38, UNC119B, TTC9, RNASEH2C, NDN, YJEFN3, AARS2, CHAMP1, AP2M1, POM121, ZXDB, BICRA, IRF2BP2, NUDC, IFT140, TMEM160, KCTD2, ZNF584, MRPS18B, STK11IP, ARHGEF26,
LPAR5, SETD1A, HTR1D, AP3D1, SGSM3, DOK1, EHD2, SAMD11, FAM219B, SCHIP1, SMYD4, WAC, AZIN1, TIMM13, DPP3, SIN3A, CENPV, MAP3K6, LIF, BLOC1S6, RASGEF1C, ERFE, INTS14, RGS12, TTLL1,
BRI3BP, PPP4R1, VRK3, NIPA1, XCL1, VAMP3, LIAS, RSAD1, LRFN3, AQR, GPAA1, PAF1, RCC1L, PLPP2, ZNF668, IFNLR1, PFAS, SLC23A1, BORCS5, SLC27A3, IQCC, ZNHIT6, LRSAM1, MYRF, FAM234B,
D2HGDH, STX4, P3H1, JKAMP, THAP12, SLC12A4, PLCG1, COLEC12, ALKBH4, XPC, MSRB1, CHEK1, ANKRD13D, THUMPD3, C20orf96, PNMA2, C1QTNF12, NT5DC3, CNIH3, NELFA, RNF166, KCNIP3, PHF23, NR1H2, SHLD2,
STAMBP, PAFAH1B1, SIVA1, XRRA1, TEX10, TRAPPC3, OGFOD3, SHPK, MAPK14, PIP4K2B, GEMIN7, SLC25A19, E2F1, TTLL3, CHURC1-FNTB, HIF1AN, PSMB5, ANKLE2, ZNF667, RABEP2, DOCK6, HNRNPA3, ELMO3, ZNF580, PCNX1,
TPCN2, CASKIN2, PTPN9, RASGRP2, THNSL2, PHF12, RUSC1, TSEN34, TMEM268, ZNF266, AIFM2, STRIP1, TXNRD3, ELFN2, BEAN1, TANGO2, KNOP1, HUWE1, SIK3, FEN1, FAM53B, CHST10, TIMCC, KIF26A, BAZ1B,
TGM1, ANP32A, EPHB2, LAMB3, CUTC, RGMA, SPNS1, IGF2R, INHBA, RASGRF1, RNF220, ADA, DHX8, LTBP3, NME6, SNPH, RAB11FIP4, PFDN2, P3H3, ENDOV, TFCP2, EFHD2, MIGA1, EIF5AL1, SLC25A26,
C1orf74, CMTM7, ZNF787, OLFML3, ZFAT, SLC25A37, NECAB3, IPO13, PTPRA, UBE2O, SMARCD2, NUP214, CLK3, MUL1, DHRS7B, CDCA2, MICU1, ZDHHC6, RNF169, FZD5, CROCC, SLC38A12, PTPN21, CLCC1, CDC42EP4,
ZNF662, ATP5MC1, DNMT1, GSDME, CRAMP1, FXYD6-FXYD2, COX18, ACAP1, ZDHHC4, PMF1-BGLAP, CDC42EP2, USP9X, CTIF, SLC31A1, ROM1, DOT1L, GRK3, MED20, CCNY, USP20, VKORC1, INPP5E, ELOF1, WDR89, URGCP,
TRIM21, SAC3D1, COG2
